Organism: Homo sapiens
Source: BioGRID ORCS
Library: Brunello (human) (CRISPRn, knockout, Cas9)
Format: Pool, positive and negative selection
Genes scored: 19115
Analysis: CRISPRBetaBinomial
Hit criterion: Score.2 (p-Value) < 0.01
Study: Kwanten B (2023), PMID 36731340

Hits (1065):
CNOT3, HNRNPD, CNOT2, E2F3, MBTD1, RBM27, ATG9A, SAP30, BAZ1B, SINHCAF, RBBP8, ICE2, PRRC2B, SUPT3H, HDAC3, KEAP1, BRD9, TSC2, TSC22D2, NCLN, RBM33, ITGB2, HNRNPDL, INIP, CNOT1,
ELOF1, KCNE4, CAB39, MRI1, NAP1L5, CTPS1, CPXM1, ZFC3H1, H1-4, ELOA3DP, MAGED4, MYH9, MCTS1, COL4A2, SOX12, POM121, LAMA3, FANK1, ZNF24, EZH2, LUZP1, EEF2KMT, TEX101, ZNF207, RNF34,
LRRFIP2, MORF4L1, RIMBP3, MAGED2, AHR, HSBP1, AIP, THG1L, MGAT1, KLRG2, CHRNG, CIBAR2, ATP13A5, SELENOI, SPIN2A, NET1, FILIP1L, CCDC124, GTF2H1, CHTOP, PRSS16, CCBE1, EDRF1, COG6, ACBD6,
ANKRD36, ZSWIM4, H2AC12, SLC22A10, RAB39A, EEF1A2, ESRP1, STPG2, SUGP2, IFI16, TMED4, COL18A1, GPN3, DPPA5, PRSS50, SART1, MPP3, OPN1SW, SLC45A2, PTCRA, HSPB1, PTGFRN, METTL26, RNF152, PLGRKT,
MAPK8IP2, ANXA2, SCARA3, OLFM4, GSS, LTK, PRELID2, ADGRA2, GPR137B, PRR15L, TRIM11, LINC02914, TIGD5, PLBD2, TSPO2, HR, EPHA1, FKTN, MST1, CFAP144, COL5A3, PREB, TTC1, NALCN, SEMA3G,
SMURF2, ITIH5, OGN, VIP, OR8J3, ALPP, RAB33A, KIF17, APRG1, HMGB4, SIAH1, AIFM3, TESC, DLGAP1, RAP2A, ARHGEF10, CXXC5, SMTN, KCNK7, GCLM, ARHGEF35, IFT172, C4BPA, SNX3, PPARD,
SH3GLB1, DELE1, LINC02910, CMBL, COTL1, ZNF714, DKK3, STARD3, PCDH11Y, PRKG2, CD5, SLC25A45, CIROZ, HTRA3, SYVN1, PPP2R2D, MSS51, KIAA1191, MEIS3, P2RY8, ZEB2, DRC4, KCNMB3, EMP1, CFHR4,
DHRS4, ZNF655, GPRC5B, SPRR1A, CDK19, DOLPP1, DUOXA1, TMEM132C, NPIPA7, NOMO1, KCTD12, CD83, HLA-DOB, ZNF410, KCNG1, H4C13, PRR36, SH3YL1, DENND4C, SLC25A47, DEFA3, LMAN2, LIPH, HSPBP1, VAMP3,
KIF1C, C19orf12, STX2, DCTPP1, CASP8, SIMC1, ZNF475, ZC3H11D, OSMR, TLE2, TPSAB1, PHAF1, GABRG2, TRIM60, SAMD4B, RC3H2, OR6B1, AFAP1L1, BEND7, SYNJ1, PPY, RBM4, HORMAD2, BTBD2, KLF7,
ESD, TCL1B, PLA2G2E, KLRK1, LCK, PIEZO1, NCBP2, THADA, ARC, FNDC3B, SLC6A1, GSK3B, PADI4, IFNA13, NPPC, DCUN1D3, TSKS, LAT, C6orf52, KCTD3, ACACB, MAP3K9, SURF4, PXT1, DBI,
RDX, POF1B, SHROOM4, ZNF326, TMEM65, NWD1, DNAJC18, EHD2, PRR11, CHRNA6, VASH1, NXF5, STK16, TXNDC12, EEF1AKMT3, C1GALT1C1L, GLYATL2, FBXO21, ITPRIPL1, SLC12A7, ASIC3, DNAH6, PSORS1C1, GNGT2, SGSM2,
PARP10, ZNF101, HYAL3, NT5C1B, TGM6, CSK, RAET1G, PLOD1, MYADML2, KHDC1L, TMCO4, ULBP3, PSMG1, CXorf65, MLF1, COX19, ACKR4, GPR75, DDIT4, AP5B1, NRCAM, WNT16, ITGAE, IL1A, NPFF,
ZNF140, SEMA4G, Non-Targeting, ARFGEF2, CSTF1, ZSCAN1, ATP6V1F, MRPS16, RD3L, EPHB4, CHGA, PHPT1, ZKSCAN2, NFAM1, NCKAP5, PVALB, ODAD1, IL20RB, SLC6A12, NCOA4, ZNF846, ADH1A, TTC5, PGK2, C5orf24,
IFNA7, HMGXB3, GPR33, INSL4, C11orf68, CCKAR, ITGBL1, ABHD17C, SPIN3, PANO1, RPH3A, KLRC3, SMAD9, NKAIN2, PLEKHB2, OR1A1, TXNRD3, ZNF783, ZNF610, ZNG1F, DYNLT5, RAX, GABPB2, GPR150, MPHOSPH10P1,
NLGN3, TESMIN, MC2R, NDUFB8, CENPQ, APAF1, DDHD2, EPHX4, AKAP11, SZT2, PCGF6, FLT3LG, WDR47, FDXACB1, LSM3, GXYLT1, CRELD2, ZNF782, SLC25A6, CEP78, FERMT1, RYK, SLK, SNTA1, NIPSNAP3B,
FOXG1, MARVELD2, PLSCR4, CCNT1, OR2F1, NOXRED1, FAM241A, ELMO3, SLC23A3, BBS12, ANK3, KRTAP13-3, UNC5B, NTNG2, RASGRP4, ABCA1, ANKAR, MMP11, OR5W2, DNAJC27, MPO, RASGRP1, VCY, BAK1, HSPB9,
CARF, HSPB3, FSTL3, LZTS2, SDCBP2, OR9Q2, BSDC1, KLHDC8B, MCFD2, PCDH10, DKK4, GFRA4, NLRP11, OR5M10, KRTAP13-2, BORCS7, DNAJC4, CYP4V2, KHDRBS1, GNE, TTC12, SNTN, SLC19A2, UBE2W, RNASE13,
SGK2, HAPSTR2, PRXL2C, ITGB8, FBRSL1, PRADC1, PLAG1, KIAA0319L, NUCB1, STIM2, PRELID3A, UNC13C, CALHM6, PROB1, PSAP, RPP14, CRELD1, NAV3, MED14, NAT2, OGFOD2, KIF26A, CEP57L1, LARGE2, WIPF1,
CCNB1, KALRN, IL36B, MYH15, RNASE4, COASY, GBF1, SLC3A1, GP1BB, FZD9, ASCL4, MYO1G, MYL10, SEPTIN4, VLDLR, TEKTIP1, PBX2, ARL14EPL, KPTN, SELP, PXMP4, CGB2, KCNK13, MOB3A, DCAKD,
SPRY1, CPSF4L, CHRM3, IQCJ-SCHIP1, CMA1, HSF2, ITSN2, IDH3A, CUEDC1, ZNF717, PCDH15, DYNLT4, FOXP2, IL21R, AGRP, RS1, TRIM2, PTGS2, CT47A3, PTAR1, FAM24A, ITGAV, ZNF26, TRIM21, TRIM37,
ZFYVE21, IL31, KCNH3, SPATS2L, CLIC1, TMPRSS7, CD19, CBX5, TANC2, MBOAT4, DEFB131A, PHF20L1, NUDT14, IL4, FAM135A, ACAP1, ZFP3, FBLN5, PILRA, SLC23A2, ACTL7B, BHLHE22, CILK1, TLK1, CABP5,
TMEM92, DCAF4L1, TNK2, ZIC3, SCARB1, FAM3C, KLC2, GK, CLIC2, ATXN7L1, GATAD1, NUP210L, ACOT11, P2RY10, PTPN2, TNFAIP6, NR0B1, RALGPS1, LINGO2, GOLPH3L, SPATA18, IRF2BPL, UEVLD, ABHD12B, FBXO7,
ELOVL4, LYPD6, RIOX2, NFKB1, CCDC80, LDB3, OR5K3, SLC25A48, VSIG1, KLF10, LRRC74A, LSP1, FKBP9, RLN3, CLMP, CT47A2, OR51A4, USP17L24, FOXJ3, LYG1, HLA-A, SPACA4, VPS26C, BTG4, POGK,
KCNV1, DELEC1, ATP5MG, SCARF1, AAAS, PTCH1, UGT1A9, OR6K6, TMSB15A, CLEC7A, CD69, SPPL2C, PRR23E, TEX48, ANXA11, N4BP3, PGGHG, NDUFA12, AK3, NLRP3, AMN, FBXO38, EPN3, TRAPPC10, RHCG,
TXNIP, DCHS2, SNX11, IRF4, ZDHHC15, MFN1, CCDC28A, FAM170B, TBX2, STXBP4, EDN1, FRA10AC1, CCN6, GHSR, STAMBPL1, SENP7, ADGRG3, TMPRSS5, CCL2, CSTL1, HTR1E, XPO4, SHISAL1, INKA2, TCP11,
ENAM, SLC1A2, CDKL5, JUNB, KRT2, SHBG, FHIT, PLSCR5, SLC17A7, TFF3, SETMAR, RNF150, ATF6B, CAMK2N1, CLSTN2, FLOT1, DYNLT3, CHAD, FXYD2, WASHC2C, ZNF225, SPHK1, GPR135, SYN3, CERS6,
ANKHD1-EIF4EBP3, RTL4, CDC50A, NCALD, RBM10, NR2F2, PSMB10, RELL1, IDS, NDRG4, CCDC85C, IGSF1, CEBPB, IFNK, ADAMTS15, SUSD3, OR1L4, TPRA1, ERP27, BRICD5, TMEM35B, GAMT, CLHC1, ARIH2, SPAG17,
MRAS, DPY19L2, STIM1, SDK1, POMT1, CELA3B, CCDC97, MRC2, PRR5L, ARHGAP23, CCDC110, SRPX, TGIF2, HMCN1, CYTH4, PRICKLE2, SIPA1L1, USP5, FGF17, SPA17, CEMIP, CCDC175, TRPC4AP, ABRA, UNK,
SAP30L, PRDM5, RBP2, MBOAT1, DGKG, GALNT16, BHLHE23, SUMO1, CLEC14A, DUSP9, RECQL5, ZCCHC4, CDX1, TNFRSF17, OR2A12, EPGN, HLA-DOA, HHEX, LCE6A, SLC6A19, HDAC8, LRRN2, CES1, WASL, KRT76,
STAG3, TBX19, ACAN, MMP12, MAPKAPK2, NEDD8-MDP1, CD5L, DHRS1, TRPS1, PRUNE2, INPP5F, BCORL1, PISD, TRIM44, ALKBH1, VCPIP1, HNF4G, SLC36A1, TM4SF1, THOP1, IER3, ANO9, CFAP52, PNMA3, MOCS2,
HCRTR2, PIP4K2C, ZNF556, ARPIN, BMP8B, MBOAT2, NMNAT3, TIGD7, SEMA4D, AZIN2, DNASE2B, NOAZFP, FAT2, TOMM20L, GHR, ITGB1, TARBP1, SASH1, TIA1, NECTIN3, MAP7D3, FCRL1, JAZF1, OR13C3, NSG1,
DKKL1, PODXL2, C5orf67, TTC16, ARL6IP4, PCDHB4, TNNI1, DYNLL1, MTMR4, GLRA4, THAP8, KRT33A, LRRC18, CNTD1, ZNF256, PRAMEF17, TYW1B, ZNF813, TENT4B, NAGPA, ZDHHC16, OR6C76, SLC26A4, GARIN2, IDUA,
NUDT16L1, INO80D, SENP5, KRT6B, MAU2, ARL6IP1, NUDT16, MICAL3, KLHL40, PER1, SH3PXD2B, CUL4B, MEOX1, LGALS16, GALNT13, BCL2L11, SLC25A42, DDX19A, PRKAB2, RBM19, CFAP300, FZR1, SEL1L2, HDLBP, COL1A1,
MORF4L2, SLC27A6, ACAP2, MIA2, HYLS1, CPNE2, LRRC8A, SEMA6A, LOXL1, ENTPD4, CLIC3, HELB, EIF2AK3, KCNF1, C6orf62, MTIF3, MGAT5B, PLA2G3, PBDC1, PTK6, MMP3, UBA2, PTGR2, TP53TG3B, ZNF385A,
SLC22A14, NDNF, C8G, GPR27, PRELP, ATE1, CCL25, PLAGL1, TIAM1, CCKBR, UBXN1, FKBP1A, RO60, RGS4, STIMATE, AEBP1, TCEAL1, CCNP, KIN, FRZB, CIDEA, BEST4, PDZD8, TEX11, ATAD2,
RCVRN, PFDN1, DRD2, SPATA32, ZSCAN20, PCDHB15, B3GAT1, MIF4GD, GDF9, OR4D11, TMEM183BP, TSC22D3, C5, TRPM4, CTAGE8, MROH1, PLEKHH2, ZNF263, CTNND2, PDGFRL, AFF4, AKAP6, PIN1, THBS4, CYP2C9,
KLHL10, AMMECR1, LMTK1, VN1R5, GPC3, VPS54, NDC1, FADS6, ZNF440, TMEM63A, TYW5, ADARB2, CCNE1, CASP1, ATP7A, TGM1, EMC9, GDPD2, CHD1, FNBP1L, ELMO2, KCNQ4, GATA5, C2CD4B, FAM163B,
FNIP1, AP1AR, EXOSC4, SLC41A3, ST7, PTH, TAS2R9, PMM1, LATS1, MUC21, ZNF587, C19orf25, ZNF841, APOO, B4GALT2, APOB, MGARP, MBD6, TADA2B, JAKMIP2, PPIP5K2, GLMN, MYO1H, TUBB2A, FFAR2,
DHX57, NUDT6, SIPA1L3, ATP2B1, ZNF479, SENP8, XPO5, OR1B1, PTGER2, ARMCX2, PRP4K, DCP1B, CUL7, SHISA5, PRPH2, CELF2, GDE1, LYN, CYFIP1, CDC6, ARID2, IFNL2, PJA1, COPS9, DNAJC5B,
ENSA, FAM193A, LRRC10, UBTD1, ECPAS, SETDB1, TACSTD2, ERF, ADAM21, CAND1, REL, E2F7, LSM14A, SKIC3, PILRB, FOXA3, MTA3, M1AP, ELF3, PDCL, CSMD2, ARB2A, RAVER1, ZNF639, FBXO42,
CGB1, NUP155, USP16, LIN28B, MLXIP, TMEM101, SPOP, OTOP3, CEP85L, SMPD4, MT1G, RTL5, GPR19, AKT1, WDR26, CCDC6, S100A10, SMG9, VRK1, SCNN1A, ANKRD1, HIP1, ZNF593, C1orf52, RLIM,
PTTG1, NF2, CHD2, TENT2, UBALD1, UFSP2, MED13, DEFB121, NUP42, TFCP2, NUP188, CLTA, HEXIM1, NAP1L1, CSNK2A2, PRKRA, ARID4A, NUP62, CPSF7, PGBDF, PREP, EWSR1, MAPK7, C2orf81, PAIP1,
RAD54L2, UBA6, EDC4, SIN3A, SRSF10, ARRDC3, CREB1, ZRANB1, ADRM1, PLAA, HNRNPR, TSR3, CSNK2A1, USP14, ASB8

Screen: Increased/decreased drug resistance in HAP-1, selinexor 100.0 nM
Hit genes with a positive lfc show increased resistance to selinexor|Hit genes with a negative lfc show increased sensitivity to selinexor
Cells: HAP-1 (Chronic Myelogenous Leukemia Cell Line)
Setup: Drug Exposure, 15 Days, selinexor 100.0 nM
Phenotype: response to chemicals
